HNRNPH1
Homo sapiens, CM4AI KOLF21J CRISPRi Gene Perturbation Atlas, Harmonizome

Up-regulated genes (240):
ABHD15, ABLIM3, ABTB1, ADGB, ADRA2A, AFG2B, AKR7A3, ALPK2, AMPD1, ANTXR1, APBA1, ARMCX5-GPRASP2, ART4, ASB10, ATOH7, B3GNT8, BCL2L15, BTBD9, C17orf67, C1orf146, C21orf140, C9orf152, C9orf57, CBLN3, CCDC106,
CCDC110, CCDC13, CCDC159, CCNB3, CDH15, CEL, CER1, CFAP300, CFAP46, CHORDC1, CHRFAM7A, CHRM4, CLDN2, CLDN34, CLEC19A, CLEC4G, CNTF, CNTN5, COL6A5, CPA3, CPLX1, CPLX3, CPSF7, CSAG3, CX3CL1,
CX3CR1, CXCL2, CYP26B1, CYP2J2, CYS1, DCHS2, DDX47, DHX8, DNASE2B, DPEP2, DUSP8, DYNLRB2, EEF1AKMT2, EFCAB9, EFL1, EGR2, EPHX4, ERICH6, EZH2, FAM163A, FAM90A26, FANCA, FGF20, FGF4, FOSB,
FOXI3, FOXP3, FTCDNL1, FUT6, GALR3, GASK1B, GHRHR, GIP, GLCCI1, GLIPR1L2, GMFG, GORAB, GPD1, GRB10, GRM6, H3C1, H3C13, HBG2, HORMAD2, HTR1E, IDI2, IDO1, IDUA, IFIT2, IL18R1,
IL37, IMPG2, INHBC, IP6K3, ITIH6, JOSD2, KASH5, KIF18B, KISS1, LCT, LGALS3, LGR6, LIN7C, LITAFD, LOC124905976, LONRF2, LOX, LRRC72, LSMEM1, LURAP1L, MAGT1, MCHR1, MCOLN3, MEDAG, MINAR2,
MIXL1, MKI67, MT1B, MYO19, MYOZ1, MYPN, NHLRC1, NHLRC4, NLRP7, NOP14, NPFFR1, NPIPB15, NT5E, NUDT4B, NXPE1, OCM, OR13G1, OR6B1, OXER1, P2RX3, PBOV1, PCDH8, PCDHA11, PCDHA6, PCDHA7,
PCDHAC1, PCDHB6, PDE6C, PHOX2A, PHTF2, PITX1, PIWIL3, PLGLB1, POLI, PPBP, PPP4R1, PRDM12, PRIMA1, PRR15L, PRR18, PRRX1, PRSS8, PSCA, PSG8, PSPN, PTCH2, PTK6, PTPRO, PUM2, QPCT,
RAB36, RAPGEF3, RASSF6, RPL3, RSAD1, RSPH4A, SBSN, SCNN1D, SDS, SERPINC1, SERTM2, SHD, SHISAL2A, SIX2, SKOR2, SLC16A9, SLC22A8, SLC45A2, SLC47A2, SLC5A9, SLC9A2, SLCO1C1, SLX1B, SMIM40, SPAG6,
SPDYE16, SPINK14, SPON2, SYCP1, SYT16, TAS2R30, TATDN2, TBCEL, TBL1XR1, TFF3, TLE6, TMC2, TMEM121, TMEM40, TMEM86B, TMPRSS6, TNFRSF6B, TNFSF9, TNNI1, TPSD1, TRIM50, U2AF2, UAP1L1, UBE2QL1, UCP3,
UGT2B7, ULBP3, USP31, VAPA, VAV1, VSTM2B, XKR3, XPNPEP2, ZBTB7B, ZC3H11C, ZNF214, ZNF256, ZNF446, ZNF99, ZSCAN25
